# BORA

Organism: Homo sapiens
Source: CM4AI KOLF21J CRISPRi Gene Perturbation Atlas, Harmonizome

Up-regulated genes (397):
ABCB10, ABHD8, ACCS, ACE, ACHE, ACRV1, ACSM6, ADAM11, ADGRF3, AKR1C1, AKR1D1, ALDH1L2, ALDOC, ANO8, AOAH, AP4B1, APC2, AQP11, ARHGEF15, ARHGEF19, ARL4A, ARRDC3, ART4, ASH1L, ASIC1,
ATG4D, ATOSB, ATP5PF, ATP7B, ATXN7L2, B9D2, BEND4, BEND6, BMP5, BMP8B, BTG4, C12orf60, C1QTNF2, C4orf36, C8orf58, C8orf74, CA10, CALD1, CAMK2N1, CAMKV, CAMSAP3, CARMIL3, CASC3, CCDC7, CCM2L,
CDC42BPG, CDC42EP2, CDKL4, CDKN1A, CDKN1B, CFAP36, CFAP69, CFTR, CHGB, CHPF2, CHST2, CLCN7, CLUL1, CNTNAP3C, CNTNAP4, COL16A1, COL2A1, COLEC10, CORIN, COX4I2, CP, CPNE4, CPOX, CRB3, CSKMT,
CTSC, CYP1B1, CYRIA, DAB2, DACH1, DACT3, DAZAP1, DCDC2, DCHS2, DGKQ, DHX58, DIPK1B, DMRT1, DNAH17, DNAJC15, DNALI1, DONSON, DPEP1, DPEP3, DSCAM, DSTN, DUSP11, DUSP18, DUT, EAF2,
EBI3, EEF1AKMT4, EFHD1, ELMOD1, ELOVL2, EMILIN2, ENGASE, EPHA2, EPHB1, ETFBKMT, ETFRF1, EXO5, FAAH, FAAP100, FAM162B, FAM171A2, FBN1, FBXL6, FBXO24, FGF16, FKBP2, FLNC, FLRT3, FMN1, FRMD8,
FUZ, FYB2, FYRD1, FZD4, GABRG3, GALNS, GEM, GEMIN7, GFRA1, GLS2, GMCL1, GNAZ, GOLGA8H, GPSM3, GPX7, GSTM3, GTF2IRD2, GYPE, H2AC4, H2BC17, H3-3B, H3C1, HCN2, HCN4, HCST,
HLA-DQB1, HMCES, HMGB1, HMGN1, HSP90AB1, ICAM3, IGLON5, IKBKE, IL15, INPP4B, ITIH5, KAT5, KCNJ11, KCNK17, KCTD17, KDM8, KEL, KIF20B, KLB, KLHL14, KMO, LAIR1, LAS1L, LDHD, LEFTY2,
LIAS, LIAT1, LMTK3, LRP10, LYRM2, LYSMD1, MAF, MAIP1, MANEAL, MAP2K3, MAP3K5, MAPDA, MAPKAP1, MATK, MCAT, MEAK7, MED8, METTL27, MFSD12, MNMIP1, MOCS2, MON2, MOV10, MPP3, MPV17L2,
MRGPRF, MRPL20, MRS2, MT1F, MTPAP, MUC4, NAIP, NANOGP8, NDUFA12, NECTIN4, NES, NFATC2IP, NISCH, NLRP10, NMNAT1, NMRK1, NPL, NRM, NTF3, NUTM1, NXT1, OGDH, OR52E4, OVCH2, OXTR,
P2RY2, P4HA3, PADI4, PAPPA2, PAQR8, PCDH19, PCDHA5, PCIF1, PDP1, PEMT, PICK1, PIGM, PIGX, PIK3R2, PIN1, PKMYT1, PKNOX2, PLBD2, PLS3, PMAIP1, POLR2F, POLR3GL, POTEJ, PPCS, PPP2R5B,
PROK2, PROM2, PROX1, PSG9, PTGR3, PTPRR, PTX3, PURG, PUSL1, PWWP2B, RAB33B, RAC1, RAI1, RBM48, RGS7BP, RIPOR3, RNASEH2A, RNF144B, RNF208, RNF212, RPL23, RPL37, RPLP2, RPS7, RRAS2,
RRS1, RSKR, RTL8B, S1PR2, SCN4A, SEC31B, SENP2, SERGEF, SERPINE3, SERTM2, SGSM3, SH3RF3, SHISAL1, SLC22A2, SLC25A15, SLC35G1, SLC38A4, SLC3A1, SLC52A3, SLC9A5, SLC9C2, SLIRP, SMIM1, SMS, SNED1,
SOX6, SP100, SPAG17, SPATA18, SPATA6L, SPR, SSBP1, ST8SIA3, STK32C, SULT6B1, SUSD4, SV2C, SYAP1, SYT2, SYVN1, TAF15, TBC1D17, TEP1, TGDS, THAP10, THBS3, TIGAR, TIMM10B, TLCD2, TMED1,
TMEM107, TMEM109, TMEM175, TMEM272, TMEM38B, TMEM62, TMEM74, TMF1, TMT1B, TMUB2, TNFAIP8L2-SCNM1, TNFRSF11A, TNK1, TOMM7, TOR1B, TPGS1, TPK1, TRIP11, TRMT61A, TRPT1, TSBP1, TSPAN17, TTC22, TTLL12, TULP3,
TXNRD2, UBA5, UBALD1, UBE2QL1, UBXN11, UNC119B, USP30, USP35, VIPAS39, VWA5B1, WDR17, WFDC13, WFDC9, WHAMM, WNT9A, WSCD1, XK, XKR7, ZBED8L, ZBTB14, ZBTB7B, ZCCHC24, ZEB1, ZFP2, ZFP37,
ZFPL1, ZKSCAN3, ZNF304, ZNF335, ZNF34, ZNF341, ZNF408, ZNF425, ZNF440, ZNF461, ZNF492, ZNF518B, ZNF584, ZNF585B, ZNF628, ZNF674, ZNF696, ZNF723, ZNF777, ZNF860, ZNF865, ZNG1E
